Organism: Homo sapiens
Source: Enrichr library LINCS L1000 Chem Pert
Set type: genes differentially expressed after treatment with a drug or compound
Resource: https://clue.io/

Up-regulated or higher (81):
PRCP, HHEX, MFSD1, CDC42EP4, LDB1, TNFSF11, TMEM94, INPP5D, ADCY3, CASP6, BCL2L10, IRS4, ITGB6, ZNF287, COL4A3, CEBPE, ITGB5, ARL2BP, ERG, ICAM3, TRAP1, CCNC, PMM2, AQP7, CDV3,
CYP1A2, CES2, RIT1, PPFIBP1, ZSCAN5A, UTP25, IDH2, CD81, NPR2, LGI1, ERAP1, CDC14B, VPS72, HCCS, ANGPT2, CLN3, UBL4A, CYP4A11, EBNA1BP2, CDK4, SMC1A, ZWILCH, BTD, NRTN, ABCC5,
APOBEC3A, KIAA0753, NR0B2, ARID1A, ZSCAN18, DHRS2, STK10, ATP6V0E1, DHRS12, RNF34, AGO2, CACNB2, TCF12, PDE4DIP, DENR, ANXA2P1, LOC1720, NR0B1, GCAT, GUCY1B1, CDADC1, CAPN1, CD40, ADA, NRSN2,
ESR1, INVS, MPC2, AGRN, IL17RC, IARS2

Down-regulated or lower (109):
- MARCKS (myristoylated alanine rich protein kinase C substrate)
- PRR16 (proline rich 16)
- CNOT4 (CCR4-NOT transcription complex subunit 4)
- CA12 (carbonic anhydrase 12)
- ANAPC5 (anaphase promoting complex subunit 5)
- GRN (granulin precursor)
- TCP11L1 (t-complex 11 like 1)
- PGGT1B (protein geranylgeranyltransferase type I subunit beta)
- BTD (biotinidase)
- CCHCR1 (coiled-coil alpha-helical rod protein 1)
- NTRK2 (neurotrophic receptor tyrosine kinase 2)
- LHCGR (luteinizing hormone/choriogonadotropin receptor)
- CLCN7 (Cl-/H+ antiporter 7)
- LAMA3 (laminin subunit alpha 3)
- NUP133 (nucleoporin 133)
- ASGR2 (asialoglycoprotein receptor 2)
- ASMTL (acetylserotonin O-methyltransferase like)
- KCND3 (potassium voltage-gated channel subfamily D member 3)
- FRMPD1 (FERM and PDZ domain containing 1)
- ADRA1A (adrenoceptor alpha 1A)
- OR2W1 (olfactory receptor family 2 subfamily W member 1)
- ARHGAP28 (Rho GTPase activating protein 28)
- HAUS7 (HAUS augmin like complex subunit 7)
- PLA2G4A (phospholipase A2 group IVA)
- MLN (motilin)
- NKAPD1 (NKAP domain containing 1)
- CD55 (CD55 molecule (Cromer blood group))
- LOC100506162
- CDC20 (cell division cycle 20)
- ASS1 (argininosuccinate synthase 1)
- RBM15B (RNA binding motif protein 15B)
- LIMCH1 (LIM and calponin homology domains 1)
- CDC27 (cell division cycle 27)
- CDK2 (cyclin dependent kinase 2)
- CDKN2D (cyclin dependent kinase inhibitor 2D)
- STUM (stum, mechanosensory transduction mediator homolog)
- IQSEC3 (IQ motif and Sec7 domain ArfGEF 3)
- RNMT (RNA guanine-7 methyltransferase)
- EPS8L1 (EPS8 signaling adaptor L1)
- EIF2B2 (eukaryotic translation initiation factor 2B subunit beta)
- KIR2DS5 (killer cell immunoglobulin like receptor, two Ig domains and short cytoplasmic tail 5)
- GATA3 (GATA binding protein 3)
- UTP25 (UTP25 small subunit processome component)
- CLSTN1 (calsyntenin 1)
- FLAD1 (flavin adenine dinucleotide synthetase 1)
- ADSL (adenylosuccinate lyase)
- CYP2D6 (cytochrome P450 family 2 subfamily D member 6 (gene/pseudogene))
- TANK (TRAF family member associated NFKB activator)
- NOTCH1 (notch receptor 1)
- C14orf93 (chromosome 14 open reading frame 93)
- HLA-DMA (major histocompatibility complex, class II, DM alpha)
- CPD (carboxypeptidase D)
- ARHGAP35 (Rho GTPase activating protein 35)
- COPZ2 (coat protein complex I subunit zeta 2)
- DFFB (DNA fragmentation factor subunit beta)
- ERAL1 (Era like 12S mitochondrial rRNA chaperone 1)
- GADD45B (growth arrest and DNA damage inducible beta)
- JMJD7 (jumonji domain containing 7)
- HNRNPL (heterogeneous nuclear ribonucleoprotein L)
- CYP2W1 (cytochrome P450 family 2 subfamily W member 1)
- GHR (growth hormone receptor)
- ALDH3B1 (aldehyde dehydrogenase 3 family member B1)
- ELAVL4 (ELAV like RNA binding protein 4)
- APOOL (apolipoprotein O like)
- SNCA (synuclein alpha)
- OGT (O-linked N-acetylglucosamine (GlcNAc) transferase)
- HSPA13 (heat shock protein family A (Hsp70) member 13)
- CD164 (CD164 molecule)
- PIK3C2B (phosphatidylinositol-4-phosphate 3-kinase catalytic subunit type 2 beta)
- ACVR1B (activin A receptor type 1B)
- CCL18 (C-C motif chemokine ligand 18)
- HNRNPH2 (heterogeneous nuclear ribonucleoprotein H2)
- MSH6 (mutS homolog 6)
- DSG2 (desmoglein 2)
- ZSCAN16 (zinc finger and SCAN domain containing 16)
- ADH5 (alcohol dehydrogenase 5 (class III), chi polypeptide)
- AKT1 (AKT serine/threonine kinase 1)
- ASF1A (anti-silencing function 1A histone chaperone)
- LINC01565 (long independently transcribed non-coding RNA 1565)
- CCDC7 (coiled-coil domain containing 7)
- ITCH (itchy E3 ubiquitin protein ligase)
- BATF (basic leucine zipper ATF-like transcription factor)
- APC2 (APC regulator of Wnt signaling pathway 2)
- ZNHIT2 (zinc finger HIT-type containing 2)
- GDF10 (growth differentiation factor 10)
- ACAT1 (acetyl-CoA acetyltransferase 1)
- GRID2 (glutamate ionotropic receptor delta type subunit 2)
- ADCY2 (adenylate cyclase 2)
- PLCE1 (phospholipase C epsilon 1)
- AP1M2 (adaptor related protein complex 1 subunit mu 2)
- LAPTM4A (lysosomal protein transmembrane 4 alpha)
- OR2B2 (olfactory receptor family 2 subfamily B member 2)
- ZYX (zyxin)
- TENT4A (terminal nucleotidyltransferase 4A)
- STX1A (syntaxin 1A)
- RETREG2 (reticulophagy regulator family member 2)
- WASF3 (WASP family member 3)
- ZSCAN12 (zinc finger and SCAN domain containing 12)
- STIMATE (STIM activating enhancer)
- ZNF783 (zinc finger protein 783)
- SPP1 (secreted phosphoprotein 1)
- DHRS2 (dehydrogenase/reductase 2)
- DNAJC9 (DnaJ heat shock protein family (Hsp40) member C9)
- ASRGL1 (asparaginase and isoaspartyl peptidase 1)
- SHC1 (SHC adaptor protein 1)
- RRP8 (ribosomal RNA processing 8)
- CRY2 (cryptochrome circadian regulator 2)
- HLA-B (major histocompatibility complex, class I, B)
- COL18A1 (collagen type XVIII alpha 1 chain)

Gene list: CPC014 ASC 24H-hy-10044-10.0
